Gene list: Neratinib (maleate)_SW480
Species: Homo sapiens
Database: Harmonizome dataset Tahoe Therapeutics Tahoe 100M Perturbation Atlas
Description: Neratinib (maleate) perturbation in SW480 cell line (Tahoe Therapeutics)
Set type: drug perturbation
Association: gene-drug perturbation associations by differential expression of gene following drug perturbation
Measurement: gene expression by RNA-seq

Increased expression (100):
- AKAP12 (A-kinase anchoring protein 12)
- PCBP2 (poly(rC) binding protein 2)
- EZR (ezrin)
- SLC2A3 (solute carrier family 2 member 3)
- RAD51B (RAD51 paralog B)
- CDH13 (cadherin 13)
- WWOX (WW domain containing oxidoreductase)
- SLC2A1 (solute carrier family 2 member 1)
- ENO1 (enolase 1)
- AHNAK (AHNAK nucleoprotein)
- ASPH (aspartate beta-hydroxylase)
- NAV2 (neuron navigator 2)
- FLNB (filamin B)
- PLEC (plectin)
- ROBO2 (roundabout guidance receptor 2)
- ANO1 (anoctamin 1)
- SCD (stearoyl-CoA desaturase)
- PGK1 (phosphoglycerate kinase 1)
- MYH9 (myosin heavy chain 9)
- IMMP2L (inner mitochondrial membrane peptidase subunit 2)
- LDHA (lactate dehydrogenase A)
- SYT1 (synaptotagmin 1)
- EEF2 (eukaryotic translation elongation factor 2)
- AGAP1 (ArfGAP with GTPase domain, ankyrin repeat and PH domain 1)
- MACF1 (microtubule actin crosslinking factor 1)
- PKM (pyruvate kinase M1/2)
- PABPC1 (poly(A) binding protein cytoplasmic 1)
- MSN (moesin)
- SERPINE1 (serpin family E member 1)
- POTEF (POTE ankyrin domain family member F)
- HSP90AA1 (heat shock protein 90 alpha family class A member 1)
- ANXA2 (annexin A2)
- SEPTIN9 (septin 9)
- FHIT (fragile histidine triad diadenosine triphosphatase)
- EXOC4 (exocyst complex component 4)
- ITGB4 (integrin subunit beta 4)
- IARS1 (isoleucyl-tRNA synthetase 1)
- HUWE1 (HECT, UBA and WWE domain containing E3 ubiquitin protein ligase 1)
- TPM4 (tropomyosin 4)
- ITGA6 (integrin subunit alpha 6)
- HSPA9 (heat shock protein family A (Hsp70) member 9)
- ACTN1 (actinin alpha 1)
- KRT18 (keratin 18)
- MTHFD1L (methylenetetrahydrofolate dehydrogenase (NADP+ dependent) 1 like)
- HNRNPA1 (heterogeneous nuclear ribonucleoprotein A1)
- PTPRN2 (protein tyrosine phosphatase receptor type N2)
- TPM3 (tropomyosin 3)
- RPL3 (ribosomal protein L3)
- HDAC4 (histone deacetylase 4)
- GBE1 (1,4-alpha-glucan branching enzyme 1)
- TEAD1 (TEA domain transcription factor 1)
- NTSR1 (neurotensin receptor 1)
- DIAPH2 (diaphanous related formin 2)
- LPP (LIM domain containing preferred translocation partner in lipoma)
- SDK1 (sidekick cell adhesion molecule 1)
- GNPDA1 (glucosamine-6-phosphate deaminase 1)
- CTNNA1 (catenin alpha 1)
- PDLIM5 (PDZ and LIM domain 5)
- P4HA1 (prolyl 4-hydroxylase subunit alpha 1)
- TNIK (TRAF2 and NCK interacting kinase)
- CUX1 (cut like homeobox 1)
- PHLDA1 (pleckstrin homology like domain family A member 1)
- SKAP1 (src kinase associated phosphoprotein 1)
- EIF5 (eukaryotic translation initiation factor 5)
- EHBP1 (EH domain binding protein 1)
- CANX (calnexin)
- STC2 (stanniocalcin 2)
- SLC1A5 (solute carrier family 1 member 5)
- LRBA (LPS responsive beige-like anchor protein)
- NPAS2 (neuronal PAS domain protein 2)
- PSAT1 (phosphoserine aminotransferase 1)
- ANKRD11 (ankyrin repeat domain 11)
- CBX5 (chromobox 5)
- BACE2 (beta-secretase 2)
- EIF4G2 (eukaryotic translation initiation factor 4 gamma 2)
- HMGA1 (high mobility group AT-hook 1)
- ZCCHC7 (zinc finger CCHC-type containing 7)
- PPFIBP1 (PPFIB scaffold protein 1)
- AIG1 (androgen induced 1)
- ZBTB38 (zinc finger and BTB domain containing 38)
- ROCK2 (Rho associated coiled-coil containing protein kinase 2)
- FLNA (filamin A)
- N4BP2L2 (NEDD4 binding protein 2 like 2)
- ZFP36L1 (ZFP36 like 1 zinc finger CCCH-type)
- PDGFA (platelet derived growth factor subunit A)
- TRIO (trio Rho guanine nucleotide exchange factor)
- PRKAR1B (protein kinase cAMP-dependent type I regulatory subunit beta)
- BRD4 (bromodomain containing 4)
- HSP90AB1 (heat shock protein 90 alpha family class B member 1)
- DOCK5 (dedicator of cytokinesis 5)
- IGFBP3 (insulin like growth factor binding protein 3)
- DOCK9 (dedicator of cytokinesis 9)
- FAM120A (family with sequence similarity 120 member A)
- MTHFD2 (methylenetetrahydrofolate dehydrogenase (NADP+ dependent) 2, methenyltetrahydrofolate cyclohydrolase)
- NHSL1 (NHS like 1)
- DARS1 (aspartyl-tRNA synthetase 1)
- CMIP (c-Maf inducing protein)
- SLC7A1 (solute carrier family 7 member 1)
- MAML2 (mastermind like transcriptional coactivator 2)
- P4HB (prolyl 4-hydroxylase subunit beta)

Decreased expression (100):
NKD1, RPL35A, TPT1, GAPDH, ROBO1, RPL23, RPS24, PTMA, RPL26, RPLP1, RASSF6, ITPR2, RPS19, RPL11, RPL37A, RPL9, RPL12, RPS6, SEMA3A, RPS27A, BMP5, RPS21, HMGB1, RPLP2, RPS8,
RAD21, RPL34, RPL36, PRRC2C, TMSB10, HNRNPA2B1, LOC102724023, OGA, AOPEP, SLC25A5, RPL32, HNRNPH1, GCC2, EFNB2, RPS3, BRWD3, RPL38, FOXP1, ARL6IP1, POLR2A, NAP1L1, HMGB2, MT2A, RPL35, IER3,
RPS4X, RPL31, CD46, UQCRB, PERP, H3-3B, RACK1, ZFR, TGFBR2, RPL19, SMC4, RPL5, UBE2B, CCDC82, GRIK5, PROX1, TM4SF1, RPL36A, NF1, RPL27A, WDFY2, NCEH1, ABHD2, NUDT4, THOC2,
RPL30, RPS16, RPLP0, AP3B1, CEP95, RPS15, SMOC2, DCUN1D3, KDM3A, NACA, ST13, OXR1, EPS8, SOX4, MORF4L2, RPL4, TOP2A, ATP5F1E, RPL18, SPATA13, TAF1D, RPL7, DDX5, RPL17-C18orf32, RNF43
